BB-72-TP61_10uM
Homo sapiens, Harmonizome dataset NIBR DRUG-seq U2OS MoA Box Gene Expression Profiles

Dose=10uM, 4-methoxy-N-[1-methyl-3-(naphthalen-1-yl)-4-oxo-1,4-dihydroquinolin-2-yl]benzamide (Novartis, 4902756)

Link: https://pubchem.ncbi.nlm.nih.gov/compound/4902756
Set type: drug perturbation
Association: gene-drug perturbation associations by differential expression of gene following drug perturbation
Measurement: gene expression by RNA-seq

Increased expression (30):
S100A6 KRT17 CDPF1 GPX1 S100A2 RPS19 FDXR LGALS7B CRYAB MT2A PMEPA1 TIMP1 ELOB FAU GSTP1 PHPT1 RPL37 RPL41 CST3 IER3 SERF2 LRP10 MYL9 LHX3 BAX
C11orf24 PHLDA3 RPS18 IGFL1 RPL28

Decreased expression (18):
DHRS2, TUBB, RRM2, BIRC5, STMN1, MCM7, TK1, KCNJ3, CENPF, HSPA1A, HJURP, HDAC2, ENO1, TPX2, UBE2C, KIF2C, CDCA5, DNAJC5
